Organism: Homo sapiens
Source: Enrichr library L1000 Kinase and GPCR Perturbations
Set type: genes differentially expressed after knockdown, knockout, mutation or overexpression of the named gene
Resource: https://clue.io/

Up-regulated or higher (300):
ABCD1, ABCD4, ABCG5, ABL2, ACRV1, ADAM18, ALPI, ANKMY1, ANKRD26, ANKS1B, AP5Z1, ATP10A, ATXN7L1, AVPR1A, BANP, BCL2L10, BFSP2, BTN2A3P, C10orf95, CA5B, CACNA1G, CADM3, CADM4, CCDC177, CCDC30,
CCDC33, CCDC40, CCDC85B, CCIN, CCT8L2, CDC14A, CDK20, CDK5R2, CDKL3, CDKL5, CFAP45, CFAP74, CHRND, CLUHP3, CNGA1, COLQ, COX10, COX7C, CPN1, CROCC, CST8, CYLD, CYP2A7P1, DAP3, DCAF1,
DCHS2, DDO, DDX19A, DDX28, DDX31, DGCR5, DGKQ, DKFZP434C153, DLEC1, DNAAF1, DNAAF8, DNAH3, DNAH6, DNAH9, DNAI1, DNAI2, DOCK6, DPH5, DRC3, DRD2, DRICH1, DUS2, DUX4L8, DYM, DYNC2I1,
E2F2, EDA2R, EFCAB6, EFR3B, ELAC2, ELP6, EMX1, ERCC3, F2RL3, FAM120C, FAM163A, FAM66D, FASTKD4, FGF22, FGF23, FLJ11710, FLJ13224, FOXD2, FSCN2, FSHB, FSTL4, GADD45GIP1, GALE, GDNF, GEMIN7,
GNAT1, GPR135, GPR20, GPR45, GPR50, GPT, GRIN2C, GRM1, GSTCD, H2AC15, H2BC11, H2BC15, HCG9, HCN4, HEXA-AS1, HMGCR, HNF4A, HOXD9, HPS6, HSF2, HTR1A, HYDIN, ICAM4, ID2B, IFNA10,
IFNA6, IKZF2, IL11, INSIG1, IRS4, KCNA4, KCNC3, KIAA0319, KIF17, KIR3DX1, KRT19P2, KRT84, LBR, LDLR, LIM2, LINC00472, LINC01565, LOC100129648, LOC100130741, LOC647070, LOC729164, LRP2BP, LRRC37BP1, LY9, LYZL6,
MADCAM1, MAGEC2, MAK, MAP3K12, MAPKAPK5-AS1, MC3R, MCF2, MCF2L-AS1, MED27, MEPE, MGAT5, MKRN7P, MOK, MORC3, MRAS, MS4A5, MSH3, MTHFD2, MYCNOS, MYO15A, MYO7B, MYRF, NCR1, NEK11, NEUROD4,
NOL10, NOS1, NPHS1, NPY4R, NPY6RP, NRL, NSDHL, NUP214, NXF2, ODR4, OPA1, OR10C1, OR1A1, OR1E1, OR7E24, P2RX2, PACRG, PART1, PCDHB1, PDE3A, PGLYRP4, PIERCE1, PIWIL2, PKLR, PLEKHA8P1,
PODXL2, POM121L9P, POMC, PRAMEF11, PRKCG, PRKG2, PRM1, PRM2, PRMT8, PRO2964, PTCD2, PTDSS2, PVT1, RAB3A, RACK1, RALGAPA1, RFX1, RFX3, RGR, RGS12, RGSL1, RIMS2, RLBP1, RPGR, RPL18,
RPL35A, RPL5, RPS14, RPS3A, RUNX2, SART3, SCAND2P, SCARB1, SCN1A, SCNN1G, SDHB, SEC61B, SEMA4G, SEZ6L, SH3GL3, SKIC2, SLC13A2, SLC15A1, SLC16A8, SLC45A2, SLC5A7, SNTB2, SNX29, ST6GALNAC2, STK10,
SYNGR4, SYT12, TAF7L, TBC1D30, TBCA, TBXT, TCP10L, TEX28, TFDP3, THNSL1, TIPARP, TMEM143, TMEM161A, TMEM208, TMEM212, TNXB, TP53AIP1, TPSG1, TRAP1, TRAPPC11, TRAV8-3, TREH, TRIM48, TRMO, TSKS,
TSNAXIP1, TTC21B, TTLL5, TUB, TULP1, TXNRD3, USH2A, VPS53, VWA7, WAPL, WDR46, WHRN, WIF1, YIPF6, YY2, ZBTB40, ZC2HC1C, ZFHX2, ZIC4, ZMYND10, ZNF235, ZNF236, ZNF280B, ZNF8, ZPBP

Down-regulated or lower (300):
RPL7A CTDSP2 WDR62 TBC1D17 GRM8 POU3F2 NADK SMYD5 RAD51D PATZ1 VAMP3 RHOG EDA FLOT1 MYBL2 HOXD12 CAT AOC2 MMP25 NUDCD3 SBF1 IZUMO4 RNF32 HAUS5 CXXC1
USP49 LRP10 HDAC7 VGLL3 DNM1L STMN1 HFE OR7A17 MATN1 ZSCAN12 PTPN12 M6PR GAB1 NIN PSME3 GNAS CABP1 CRYGC ATP8B3 SYN3 FASLG SH3TC2 RUNX1 PSD4 DIDO1
MLL4 GPR176 SHH PPARD SRF CEP250 MFAP3L OCLN SPACA1 EPB41L4A RPL30 DONSON HTR7P1 HTR1D DMC1 MAP1LC3C ATP11A RMND5B PIK3C2B IGHV5-78 MRM2 SRD5A3 SHOX COL19A1 DPF3
STK25 TRGV5 BAP1 ERLIN1 JPT2 MAPK14 RPL9 PEX11B SEPTIN2 DCTN2 CRYBA4 SCUBE3 TFIP11 FAM149B1 ADGRG1 CUL3 MYL10 FOXN2 OR7C1 ZNF471 DGCR11 PTPN21 MINDY2 SCLY CDC45
RELA CGGBP1 MIA2 NIF3L1 AP4S1 HSPB1 TEP1 PACS2 ACTR5 DCTN1 WASF2 LRRC8E JMJD6 APAF1 MOSPD3 SLC22A11 SCN2B BTBD2 PCBD1 MAT2A TPP1 C13ORF41 SLC25A40 UBE2L3 CDC25B
MECR MFAP1 HJURP SIGLEC8 LRIT1 DHFR H2AX HERC4 PTPN6 LY6G6E DNM2 HCFC1 SOX15 ITGB3 AZGP1P1 SMAD6 COX6B1 KLRA1P ZNF480 EPHA5 HDGF HPS4 NDUFA9 OR7E19P UNC119B
CTDSP1 ZBTB7B ABCB11 LOXL1 FRMD4B NPFF ZNF444 PDGFB PRKN FCN2 TEX13A HTR3B PLPPR2 CD80 GPR137 ARMC7 SYPL1 RNF41 LARGE1 RTL10 ESS2 ABHD5 STIM1 HUWE1 ZXDB
TCF3 RPS15 MED20 SRRT SDF2 FAM234B NSUN7 SCN4A FOCAD HRH2 SPRYD7 TOX4 TYMS TM9SF1 PDCD1LG2 SS18L1 ELOVL6 SCMH1 SDK2 LPCAT3 KCNV1 LINC02249 CDK11A TNKS TMPO
TRAPPC14 PCDH1 RPS21 NUP160 SOCS3 NF2 DGKD BTBD7 RGS6 EEF1E1 NPY5R ICA1 DOCK1 SBSPON LRRC75B LRRC23 AURKA MED16 OR1F2P OR7A10 PADI4 ADAMTSL4 TNFRSF21 FPR1 MAPK11
GPR39 CCND3 SERPINB10 EVC CANT1 FCAR LRFN3 CALCR TRPC7 PSMA6 TLL2 LIN37 RAD51 RASGRP2 PLSCR2 TMEM214 OPRL1 CNPPD1 IL17RC MBD2 TCL6 ARHGAP1 ORC3 SSTR1 MSI1
ZNF574 PRKCSH XRCC4 ZNF79 CHRNB3 ZBTB3 SENP3 RPS12 KRTAP5-9 BAZ1B PTPN1 FOXJ2 MYH9 DMRT1 ELMO2 CRYGB LOC100507164 OS9 HACD3 ENTPD2 RPL32 CD72 GDI1 PPARA MXD3
FAM13C CPSF1 TMEM151B NKX3-1 PEX10 ST8SIA4 C1RL PPP2R5D FPR2 SUOX MPIG6B DHRS12 MTOR MAP1A SH2D4A VHL RIMS3 TAF6L CAPN10 HLA-DMA DCAF17 MSX2 HOXB9 VAV1 LOC100130331

Gene list: GPR125 knockdown 96h HT29
